# LJP009 A375 24H-GSK-1059615-0.12

Organism: Homo sapiens
Source: Enrichr library LINCS L1000 Chem Pert
Set type: genes differentially expressed after treatment with a drug or compound
Resource: https://clue.io/

Up-regulated or higher (24):
- CADM1 (cell adhesion molecule 1)
- CALCOCO1 (calcium binding and coiled-coil domain 1)
- CHI3L1 (chitinase 3 like 1)
- CHN2 (chimerin 2)
- CLIC3 (CLIC family member 3)
- CXCL14 (C-X-C motif chemokine ligand 14)
- FXYD3 (FXYD domain containing ion transport regulator 3)
- G0S2 (G0/G1 switch 2)
- GBP2 (guanylate binding protein 2)
- GOLGA8A (golgin A8 family member A)
- GOLGA8B (golgin A8 family member B)
- GSTT1 (glutathione S-transferase theta 1)
- HLA-DRA (major histocompatibility complex, class II, DR alpha)
- IDH2 (isocitrate dehydrogenase (NADP(+)) 2)
- IFRD2 (interferon related developmental regulator 2)
- IGFBP5 (insulin like growth factor binding protein 5)
- MAPK13 (mitogen-activated protein kinase 13)
- MAPKAPK3 (MAPK activated protein kinase 3)
- NEAT1 (nuclear paraspeckle assembly transcript 1)
- NT5E (5'-nucleotidase ecto)
- TCTN1 (tectonic family member 1)
- TMT1A (thiol methyltransferase 1A)
- TRIM2 (tripartite motif containing 2)
- WNT5A (Wnt family member 5A)

Down-regulated or lower (50):
DDIT4, C1QBP, DHCR24, VLDLR, C7, TNFAIP8, IGHM, CTSZ, PTGER4, WT1, TAX1BP3, RARRES1, SERINC5, VCAM1, GDF15, ABCG2, PUF60, MATN2, TUBB2A, S100A9, COG7, EPHA3, LTF, NID2, NR2F1,
P3H2, CDC42, GATAD2A, PTN, DLK1, CD24, YWHAE, KRT81, PLK2, BNC2, TCL1A, KCTD12, MSH6, MARCKS, PTGDS, OGN, HPGD, S100A7, PFKP, CSTA, FGF9, GRWD1, CLU, TARS1, AQP3
